# CPC013 VCAP 24H-BRD-K81609421-10.0

Organism: Homo sapiens
Source: Enrichr library LINCS L1000 Chem Pert
Set type: genes differentially expressed after treatment with a drug or compound
Resource: https://clue.io/

Up-regulated or higher (47):
CEP97, FAM50A, BABAM2, ALDOB, CALM1, AAGAB, ARF6, HTATSF1, AP3S2, CRB1, AKT1, ANGPT2, CDK10, TP53, BUB1, GAA, CA5BP1, HESX1, FAM13B, FCER1G, CRNN, CRYZ, SLC25A46, GAPDH, CDC14A,
CDKN2D, EP300, CDK1, CASKIN2, GPRASP3, BNC2, BMP1, MTF2, ADRA1A, ASCL1, ASB4, CLN3, EPRS1, CD81, IKBKB, ECEL1, TSPAN3, ANKRD12, BLOC1S1, CDKN2A, ASPN, GYG2

Down-regulated or lower (51):
ANK1, ANO10, ARHGAP35, ARHGEF18, ATF1, ATP5F1D, BNIP3, CALU, CD24, CDK16, CEP72, CNOT4, COCH, CSF2RA, DAPK2, DDX27, DLEC1, EN1, EZH2, FRMPD4, GPD2, ID3, ID4, IKBKE, IL1R1,
IMPDH1, ITCH, ITSN2, KLK13, LPCAT4, MAB21L1, MARF1, MRM1, NFATC4, NPAS2, NPM1, NPY4R, NR2E3, OGDH, PPFIBP2, PPIA, PRDM5, PRDX3, PYY, RAB4A, RPA1, RREB1, TBX10, TCFL5, TEAD3,
TGFBR2
